Gene list: CRCGN009_HEPG2_24H:H18
Species: Homo sapiens
Database: Harmonizome dataset Carcinogenome Chemical Perturbation Carcinogenicity Signatures
Description: triphenylphosphine oxide 0.63 um perturbation at 24 h in HEPG2 (Carcinogenome)
Set type: small molecule perturbation
Association: gene-small molecule perturbation associations by differential expression of gene following small molecule perturbation
Measurement: gene expression by L1000 assay

Increased expression (17):
FCHO1, GPER1, MOK, NUDT9, NOTCH1, ABHD4, P4HTM, DYRK3, MAP7, HOXA10, KIFBP, DIPK1A, TIAM1, PLSCR1, MAPKAPK5, NFATC4, TIMM9

Decreased expression (17):
CCNB2 OXA1L NGRN NRIP1 HMGCS1 LDHD ZDHHC6 CAB39 PKIG SUPV3L1 PCNA TLCD3A TM9SF3 FABP5 PEG10 ZNF586 LOC124907782
